Organism: Homo sapiens
Source: Harmonizome dataset CM4AI KOLF21J CRISPRi Gene Perturbation Atlas
Set type: gene perturbation
Association: gene-gene perturbation associations by differential expression of gene A following perturbation of gene B
Measurement: gene expression by RNA-seq

Increased expression (300):
MDGA1, SUSD2, DAW1, WNT16, IL17C, BTLA, GUCY2D, CCER2, DKK2, TNFRSF9, IER5L, LTF, PADI3, CACNA2D4, OR2F1, SH3TC2, TMC8, RERGL, GJB5, GNG8, GMNC, EPHA3, CAMK2A, ABLIM3, PRSS55,
NLRC3, TMPRSS11A, SCNN1D, HRH4, TSSK3, HLA-DQB1, NR1D1, PHACTR3, CTSO, PCDHB9, CSPG4, WFDC13, C11orf42, SMIM41, RBP4, HJV, NKX3-1, NADK2, APOLD1, CRB1, AKR1C2, CELF6, MSS51, PNMA5, PEAR1,
CELA3B, TMEM151A, OSGIN1, SERPINE3, GLUD2, DSG3, SLC16A6, CLEC5A, DPPA3, TMEM82, PLK5, IL5RA, SHE, ADAT3, MMP28, MYO1G, AIRE, ZAP70, MROH6, TTLL2, TTLL9, SULT1A2, ASB12, ADH1A, MYOM3,
LYNX1, CA1, SHD, REN, ADGB, THRSP, TRPV2, FOLR2, OR51G2, LOC124900192, ZNF726, ZAR1, CLDN14, CAPN9, TMIGD1, SMLR1, TMPRSS3, SRPK3, SLC22A8, ATP6V1G1, CCDC42, DLK1, HTATSF1, NFIX, ALPG,
COXFA4L2, ZC3H11C, RPS21-DT, SPMIP3, H4C11, MYMK, TENT5D, H2BW1, CBY2, CABCOCO1, LOC122539214, GGTA1, LGSN, PABPC1L2A, CCIN, PCDHA7, SLC35D3, CAPN14, ATP13A4, AKAP3, WEE2, GJA3, COL20A1, CHADL, UCN,
NPAP1, KLHL33, TUBA3E, CLDN9, C9, PTCHD3, CCR9, KCNT1, CFAP45, TLR7, TLR2, NHLRC1, IL6, TMEM235, DSG1, EDAR, ZNF492, MAEL, SLC14A2, CEBPE, TNR, DQX1, BTNL2, AQP6, DPRX,
RSPH9, CXCR4, NOX1, MR1, FAM151A, WDFY4, TMIGD3, OR9Q1, PMP2, TTBK1, MORC1, APOD, APOF, AKR1B10, ABCG8, CYP1A1, BPIFB1, ARL3, PRPH2, ITGAM, LSM4, PSG8, DDI1, LGALS14, EFCC1,
LY6G6D, SERPINB3, LY96, IL9R, PRM1, AGXT2, KCNA2, FBXO47, ZFP92, HK3, UTS2R, PRR35, POU4F1, SLCO2B1, GPR150, SLITRK1, TMEM86A, SPINT4, SLC34A1, CCDC87, NPR3, EIF3CL, WFDC11, GOLGA8N, GALNTL5,
ZFR, TEX36, OR52N4, PGM5, GPRC5A, DNAH8, AGBL1, EVPL, CCDC166, POTEJ, TSKS, RPEL1, PHOX2A, CFP, BTG4, GAD1, ZNF534, LCP2, CD22, TLDC2, CD80, TXNDC15, POPDC2, TRIOBP, PCDHB12,
SUSD5, IFFO1, AGPAT4, MUC4, FITM2, KCNE5, C1orf74, MXRA8, BCLAF3, USP11, OTOGL, PTER, H6PD, AOC2, CPHXL2, MALT1, NEXMIF, MESD, ACOT2, MIX23, PLA2G5, NCAPD3, MXRA5, GLIS1, EFCAB13,
WDR20, SREBF1, HGD, XKRX, TCF7, MARCKSL1, IRX3, MYO5C, WDR83, SPNS1, AXL, PPP1R1B, PI4KA, NPLOC4, VPS33A, PAM16, EFHB, FARP1, PROM1, THSD4, ITPR1, MEI4, KLHL13, CDK11B, DGKB,
APH1A, ATG16L2, CADPS2, H1-4, ZFAT, PLEKHF1, NFYC, PGK1, CUTC, ZNF300, DIP2B, PLXNA3, RPL12, GAB2, TTC23, VPS25, SLC19A1, SIPA1L3, HEBP2, CCDC60, RARA, TMEM231, H2AC25, PDE6B, EBNA1BP2

Decreased expression (115):
- H3C4 (H3 clustered histone 4)
- NFKBID (NFKB inhibitor delta)
- ZNF491 (zinc finger protein 491)
- ARHGEF33 (Rho guanine nucleotide exchange factor 33)
- KLHL17 (kelch like family member 17)
- SOX21 (SRY-box transcription factor 21)
- CDC123 (cell division cycle 123)
- DIO1 (iodothyronine deiodinase 1)
- FOXJ1 (forkhead box J1)
- LVRN (laeverin)
- IL18R1 (interleukin 18 receptor 1)
- TIE1 (tyrosine kinase with immunoglobulin like and EGF like domains 1)
- GRM6 (glutamate metabotropic receptor 6)
- NFE2 (nuclear factor, erythroid 2)
- TMEM213 (transmembrane protein 213)
- UPF3A (UPF3A regulator of nonsense mediated mRNA decay)
- ANXA1 (annexin A1)
- GADL1 (GAD like acidic amino acid decarboxylase 1)
- MEI1 (meiotic double-stranded break formation protein 1)
- GRAMD2A (GRAM domain containing 2A)
- CBS (cystathionine beta-synthase)
- BARX1 (BARX homeobox 1)
- NR1I2 (nuclear receptor subfamily 1 group I member 2)
- FAM178B (family with sequence similarity 178 member B)
- PTPRB (protein tyrosine phosphatase receptor type B)
- SYCP1 (synaptonemal complex protein 1)
- ENPP6 (ectonucleotide pyrophosphatase/phosphodiesterase 6)
- ADCK5 (aarF domain containing kinase 5)
- PGAM2 (phosphoglycerate mutase 2)
- COL12A1 (collagen type XII alpha 1 chain)
- CERKL (CERK like autophagy regulator)
- PLA2G4B (phospholipase A2 group IVB)
- EGR2 (early growth response 2)
- BAIAP2L2 (BAR/IMD domain containing adaptor protein 2 like 2)
- BDH1 (3-hydroxybutyrate dehydrogenase 1)
- KRABD5 (KRAB domain containing 5)
- HPD (4-hydroxyphenylpyruvate dioxygenase)
- COL27A1 (collagen type XXVII alpha 1 chain)
- TEX30 (testis expressed 30)
- OLFM2 (olfactomedin 2)
- NYAP1 (neuronal tyrosine phosphorylated phosphoinositide-3-kinase adaptor 1)
- C5 (complement C5)
- FMR1 (fragile X messenger ribonucleoprotein 1)
- TMEM38A (transmembrane protein 38A)
- ABCF1 (ATP binding cassette subfamily F member 1)
- GLT8D2 (glycosyltransferase 8 domain containing 2)
- PPM1M (protein phosphatase, Mg2+/Mn2+ dependent 1M)
- GPR139 (G protein-coupled receptor 139)
- MRPS11 (mitochondrial ribosomal protein S11)
- DPP9 (dipeptidyl peptidase 9)
- STT3A (STT3 oligosaccharyltransferase complex catalytic subunit A)
- GPATCH2L (G-patch domain containing 2 like)
- PSMB10 (proteasome 20S subunit beta 10)
- MGAT4A (alpha-1,3-mannosyl-glycoprotein 4-beta-N-acetylglucosaminyltransferase A)
- PPDPF (pancreatic progenitor cell differentiation and proliferation factor)
- PSPC1 (paraspeckle component 1)
- ZNF280C (zinc finger protein 280C)
- INVS (inversin)
- RAB34 (RAB34, member RAS oncogene family)
- BMERB1 (bMERB domain containing 1)
- NELL2 (neural EGFL like 2)
- BARD1 (BRCA1 associated RING domain 1)
- CTSB (cathepsin B)
- TPRKB (TP53RK binding protein)
- FARS2 (phenylalanyl-tRNA synthetase 2, mitochondrial)
- SNRNP70 (small nuclear ribonucleoprotein U1 subunit 70)
- TUBD1 (tubulin delta 1)
- NLGN2 (neuroligin 2)
- MINAR1 (membrane integral NOTCH2 associated receptor 1)
- SLC36A1 (solute carrier family 36 member 1)
- MSH4 (mutS homolog 4)
- PDLIM2 (PDZ and LIM domain 2)
- NABP2 (nucleic acid binding protein 2)
- EMILIN3 (elastin microfibril interfacer 3)
- SEMA3A (semaphorin 3A)
- LEPROTL1 (leptin receptor overlapping transcript like 1)
- HTR2C (5-hydroxytryptamine receptor 2C)
- DNMT3B (DNA methyltransferase 3 beta)
- METTL24 (methyltransferase like 24)
- LHCGR (luteinizing hormone/choriogonadotropin receptor)
- TOMM40L (translocase of outer mitochondrial membrane 40 like)
- CFAP100 (cilia and flagella associated protein 100)
- ORMDL2 (ORMDL sphingolipid biosynthesis regulator 2)
- KCTD5 (potassium channel tetramerization domain containing 5)
- ETFA (electron transfer flavoprotein subunit alpha)
- CYBA (cytochrome b-245 alpha chain)
- TCF20 (transcription factor 20)
- COX10 (cytochrome c oxidase assembly factor heme A:farnesyltransferase COX10)
- PIPOX (pipecolic acid and sarcosine oxidase)
- KLHL22 (kelch like family member 22)
- CNTN1 (contactin 1)
- RAB20 (RAB20, member RAS oncogene family)
- ROMO1 (reactive oxygen species modulator 1)
- CCDC57 (coiled-coil domain containing 57)
- PSMG3 (proteasome assembly chaperone 3)
- FAM120C (family with sequence similarity 120 member C)
- TM9SF1 (transmembrane 9 superfamily member 1)
- AGK (acylglycerol kinase)
- PPP1CC (protein phosphatase 1 catalytic subunit gamma)
- PMF1 (polyamine modulated factor 1)
- ZDHHC18 (zDHHC palmitoyltransferase 18)
- DPP10 (dipeptidyl peptidase like 10)
- PLOD2 (procollagen-lysine,2-oxoglutarate 5-dioxygenase 2)
- BRWD1 (bromodomain and WD repeat domain containing 1)
- MSL3 (MSL complex subunit 3)
- ATRX (ATRX chromatin remodeler)
- CCNE1 (cyclin E1)
- EHD1 (EH domain containing 1)
- PIGH (phosphatidylinositol glycan anchor biosynthesis class H)
- DSTYK (dual serine/threonine and tyrosine protein kinase)
- PRDM10 (PR/SET domain 10)
- LENG8 (leukocyte receptor cluster member 8)
- NDUFC1 (NADH:ubiquinone oxidoreductase subunit C1)
- PLCXD2 (phosphatidylinositol specific phospholipase C X domain containing 2)
- WDR77 (WD repeat domain 77)

Set: INSIG2
insulin induced gene 2. The protein encoded by this gene is highly similar to the protein product encoded by gene INSIG1. Both INSIG1 protein and this protein are endoplasmic reticulum proteins that block the processing of sterol regulatory element binding proteins (SREBPs) by binding to SREBP cleavage-activating protein (SCAP), and thus prevent SCAP from escorting SREBPs to the Golgi. [provided by RefSeq, Jul 2008] (NCBI Entrez Gene Database, 51141)
